Set: Cobimetinib_NCI-H2122
Species: Homo sapiens
Database: Harmonizome dataset Tahoe Therapeutics Tahoe 100M Perturbation Atlas
Description: Cobimetinib perturbation in NCI-H2122 cell line (Tahoe Therapeutics)
Set type: drug perturbation
Association: gene-drug perturbation associations by differential expression of gene following drug perturbation
Measurement: gene expression by RNA-seq

Increased expression (100):
- PDE4D (phosphodiesterase 4D)
- KYNU (kynureninase)
- ITGB1 (integrin subunit beta 1)
- SERPINA1 (serpin family A member 1)
- KMT2C (lysine methyltransferase 2C)
- MYOF (myoferlin)
- FTL (ferritin light chain)
- SLIT2 (slit guidance ligand 2)
- HP1BP3 (heterochromatin protein 1 binding protein 3)
- ERC2 (ELKS/RAB6-interacting/CAST family member 2)
- NFAT5 (nuclear factor of activated T cells 5)
- CLTC (clathrin heavy chain)
- DSPP (dentin sialophosphoprotein)
- COL8A1 (collagen type VIII alpha 1 chain)
- NALF1 (NALCN channel auxiliary factor 1)
- ARID1B (AT-rich interaction domain 1B)
- MAP1B (microtubule associated protein 1B)
- PELI1 (pellino E3 ubiquitin protein ligase 1)
- NCOA3 (nuclear receptor coactivator 3)
- ROBO1 (roundabout guidance receptor 1)
- ZFAND3 (zinc finger AN1-type containing 3)
- RPL4 (ribosomal protein L4)
- PHF3 (PHD finger protein 3)
- RPLP0 (ribosomal protein lateral stalk subunit P0)
- PARD3 (par-3 family cell polarity regulator)
- UBE2H (ubiquitin conjugating enzyme E2 H)
- ELP4 (elongator acetyltransferase complex subunit 4)
- ATP11A (ATPase phospholipid transporting 11A)
- RPL18 (ribosomal protein L18)
- DENND4A (DENN domain containing 4A)
- ANXA2 (annexin A2)
- NT5C2 (5'-nucleotidase, cytosolic II)
- MSI2 (musashi RNA binding protein 2)
- MTDH (metadherin)
- PATJ (PATJ crumbs cell polarity complex component)
- CNOT2 (CCR4-NOT transcription complex subunit 2)
- DYNC2I1 (dynein 2 intermediate chain 1)
- ATOSA (atos homolog A)
- CCDC88A (coiled-coil and HOOK domain protein 88A)
- ARIH1 (ariadne RBR E3 ubiquitin protein ligase 1)
- CYP1B1 (cytochrome P450 family 1 subfamily B member 1)
- RND3 (Rho family GTPase 3)
- VCL (vinculin)
- BAZ1B (bromodomain adjacent to zinc finger domain 1B)
- MYO10 (myosin X)
- DST (dystonin)
- CD55 (CD55 molecule (Cromer blood group))
- RAPGEF2 (Rap guanine nucleotide exchange factor 2)
- EGFR (epidermal growth factor receptor)
- TANK (TRAF family member associated NFKB activator)
- PDE10A (phosphodiesterase 10A)
- MBD5 (methyl-CpG binding domain protein 5)
- SP100 (SP100 nuclear body protein)
- NIPSNAP2 (nipsnap homolog 2)
- SIK3 (SIK family kinase 3)
- USP34 (ubiquitin specific peptidase 34)
- CAMTA1 (calmodulin binding transcription activator 1)
- ATRX (ATRX chromatin remodeler)
- RPS13 (ribosomal protein S13)
- PTPRK (protein tyrosine phosphatase receptor type K)
- RAD51B (RAD51 paralog B)
- FHIP1A (FHF complex subunit HOOK interacting protein 1A)
- SBNO1 (strawberry notch homolog 1)
- IFIH1 (interferon induced with helicase C domain 1)
- NACA (nascent polypeptide associated complex subunit alpha)
- TCF12 (transcription factor 12)
- ABCA5 (ATP binding cassette subfamily A member 5)
- GNAQ (G protein subunit alpha q)
- GPD2 (glycerol-3-phosphate dehydrogenase 2)
- SEMA3C (semaphorin 3C)
- SACK1A (scaffolding CK1 anchoring protein A)
- ZSWIM5 (zinc finger SWIM-type containing 5)
- LYN (LYN proto-oncogene, Src family tyrosine kinase)
- BDP1 (BDP1 general transcription factor IIIB subunit)
- NPEPPS (aminopeptidase puromycin sensitive)
- LPP (LIM domain containing preferred translocation partner in lipoma)
- COL5A2 (collagen type V alpha 2 chain)
- BABAM2 (BRISC and BRCA1 A complex member 2)
- RNF149 (ring finger protein 149)
- PKN2 (protein kinase N2)
- NPM1 (nucleophosmin 1)
- IGF2BP2 (insulin like growth factor 2 mRNA binding protein 2)
- ANKRD11 (ankyrin repeat domain 11)
- SPAG9 (sperm associated antigen 9)
- ANKRD12 (ankyrin repeat domain 12)
- OSBPL9 (oxysterol binding protein like 9)
- PLEKHA5 (pleckstrin homology domain containing A5)
- PFKFB3 (6-phosphofructo-2-kinase/fructose-2,6-biphosphatase 3)
- MAML2 (mastermind like transcriptional coactivator 2)
- YY1 (YY1 transcription factor)
- TLK1 (tousled like kinase 1)
- SLC7A1 (solute carrier family 7 member 1)
- ROCK2 (Rho associated coiled-coil containing protein kinase 2)
- MYH9 (myosin heavy chain 9)
- DNAJC1 (DnaJ heat shock protein family (Hsp40) member C1)
- UBR3 (ubiquitin protein ligase E3 component n-recognin 3)
- ADAMTS6 (ADAM metallopeptidase with thrombospondin type 1 motif 6)
- CBFA2T2 (CBFA2/RUNX1 partner transcriptional co-repressor 2)
- ZBTB41 (zinc finger and BTB domain containing 41)
- TRRAP (transformation/transcription domain associated protein)

Decreased expression (100):
- FN1 (fibronectin 1)
- NDRG1 (N-myc downstream regulated 1)
- HSPA5 (heat shock protein family A (Hsp70) member 5)
- PABPC1 (poly(A) binding protein cytoplasmic 1)
- PTMA (prothymosin alpha)
- GAPDH (glyceraldehyde-3-phosphate dehydrogenase)
- TMSB10 (thymosin beta 10)
- CD109 (CD109 molecule)
- NAMPT (nicotinamide phosphoribosyltransferase)
- MDM2 (MDM2 proto-oncogene)
- VIM (vimentin)
- KDM5B (lysine demethylase 5B)
- AKAP12 (A-kinase anchoring protein 12)
- ARPC2 (actin related protein 2/3 complex subunit 2)
- FNDC3B (fibronectin type III domain containing 3B)
- PPP2R2A (protein phosphatase 2 regulatory subunit Balpha)
- ENO1 (enolase 1)
- TSC22D2 (TSC22 domain family member 2)
- MAP4K4 (mitogen-activated protein kinase kinase kinase kinase 4)
- SERPINE2 (serpin family E member 2)
- FMN1 (formin 1)
- TPR (translocated promoter region, nuclear basket protein)
- B2M (beta-2-microglobulin)
- LOC112694756 (uncharaterized LOC112694756)
- PLOD2 (procollagen-lysine,2-oxoglutarate 5-dioxygenase 2)
- SPARC (secreted protein acidic and cysteine rich)
- REV3L (REV3 like, DNA directed polymerase zeta catalytic subunit)
- IGFBP3 (insulin like growth factor binding protein 3)
- PDIA3 (protein disulfide isomerase family A member 3)
- UBA6 (ubiquitin like modifier activating enzyme 6)
- ACTG1 (actin gamma 1)
- HELZ (helicase with zinc finger)
- YAP1 (Yes1 associated transcriptional regulator)
- MT2A (metallothionein 2A)
- GBE1 (1,4-alpha-glucan branching enzyme 1)
- GOLGA4 (golgin A4)
- HSP90B1 (heat shock protein 90 beta family member 1)
- RPS6 (ribosomal protein S6)
- NEDD4L (NEDD4 like E3 ubiquitin protein ligase)
- PKM (pyruvate kinase M1/2)
- BHLHE40 (basic helix-loop-helix family member e40)
- RYBP (RING1 and YY1 binding protein)
- FAM13A (family with sequence similarity 13 member A)
- RUNX1 (RUNX family transcription factor 1)
- TAX1BP1 (Tax1 binding protein 1)
- ITGA2 (integrin subunit alpha 2)
- ZC3HAV1 (zinc finger CCCH-type containing, antiviral 1)
- FOXO3 (forkhead box O3)
- POTEF (POTE ankyrin domain family member F)
- LAMC2 (laminin subunit gamma 2)
- RB1CC1 (RB1 inducible coiled-coil 1)
- CALU (calumenin)
- RNF24 (ring finger protein 24)
- MKLN1 (muskelin 1)
- ARID4B (AT-rich interaction domain 4B)
- HNRNPU (heterogeneous nuclear ribonucleoprotein U)
- S100A10 (S100 calcium binding protein A10)
- CD44 (CD44 molecule (IN blood group))
- KMT2E (lysine methyltransferase 2E (inactive))
- DYRK1A (dual specificity tyrosine phosphorylation regulated kinase 1A)
- TFG (trafficking from ER to golgi regulator)
- PTPRM (protein tyrosine phosphatase receptor type M)
- RBM39 (RNA binding motif protein 39)
- RLF (RLF zinc finger)
- S100A6 (S100 calcium binding protein A6)
- PCBP2 (poly(rC) binding protein 2)
- RPS19 (ribosomal protein S19)
- TMEM165 (transmembrane protein 165)
- SETD5 (SET domain containing 5)
- SEPTIN7 (septin 7)
- NFKBIZ (NFKB inhibitor zeta)
- EZR (ezrin)
- FUS (FUS DNA/RNA binding protein)
- PGK1 (phosphoglycerate kinase 1)
- CEMIP (cell migration inducing hyaluronidase 1)
- AKAP13 (A-kinase anchoring protein 13)
- SCAF11 (SR-related CTD associated factor 11)
- CALR (calreticulin)
- WAC (WW domain containing adaptor with coiled-coil)
- SPTBN1 (spectrin beta, non-erythrocytic 1)
- GPC6 (glypican 6)
- BTAF1 (B-TFIID TATA-box binding protein associated factor 1)
- XPO1 (exportin 1)
- MBNL1 (muscleblind like splicing regulator 1)
- RCOR1 (REST corepressor 1)
- RSRC2 (arginine and serine rich coiled-coil 2)
- PRRC2C (proline rich coiled-coil 2C)
- HNRNPC (heterogeneous nuclear ribonucleoprotein C)
- EPS8 (EGFR pathway substrate 8, signaling adaptor)
- UBE2D3 (ubiquitin conjugating enzyme E2 D3)
- MYO6 (myosin VI)
- UBE2B (ubiquitin conjugating enzyme E2 B)
- RBM25 (RNA binding motif protein 25)
- P4HA1 (prolyl 4-hydroxylase subunit alpha 1)
- USP3 (ubiquitin specific peptidase 3)
- RABGEF1 (RAB guanine nucleotide exchange factor 1)
- PTPN12 (protein tyrosine phosphatase non-receptor type 12)
- USP53 (ubiquitin specific peptidase 53)
- TTC3 (tetratricopeptide repeat domain 3)
- RPLP1 (ribosomal protein lateral stalk subunit P1)
